Organism: Mus musculus
Source: Enrichr library RummaGEO DrugPerturbations 2025
Set type: genes differentially expressed after treatment with a drug or compound
Resource: https://rummageo.com/

Up-regulated or higher (6):
- Zc3h15 (zinc finger CCCH-type containing 15)
- Nacc1 (nucleus accumbens associated 1, BEN and BTB (POZ) domain containing)
- Or5au1 (olfactory receptor family 5 subfamily AU member 1)
- Setd1b (SET domain containing 1B)
- Bdkrb1 (bradykinin receptor, beta 1)
- Wdr13 (WD repeat domain 13)

Down-regulated or lower (413):
Aamdc Abcc1 Abcc4 Abhd17a Ablim1 Abt1 Acp6 Acvr1 Acvr2b Adam32 Adam9 Add2 Adprh Aff1 Agpat5 Akap8 Ankdd1a Ankfy1 Ankrd27 Ankrd33b Ano2 Anxa2 Anxa5 Ap1m1 Apbb2
Apoe Aptx Arhgap5 Arhgef28 Arhgef37 Atg101 Atg7 Atic Atp5mc3 Atp6v0a4 B9d2 Bbs7 Bcl2l12 Bcor Borcs7 Brwd3 Bud23 C1galt1c1 Calhm4 Caml Capn12 Capzb Ccdc120 Ccdc24 Ccdc68
Ccnf Cct8 Cd300c Cd320 Cdc42ep3 Cdc5l Cdk14 Cdk5 Cds2 Cemip2 Cep104 Cep135 Cftr Chmp2a Chp2 Chst5 Clcn2 Clta Cmip CMTM2 Cnot12 Commd5 Coq5 Cpeb2 Crcp
Crkl Crybg3 Csf1 Csnk1d Cstf2t Ctnna3 Cxcr3 Cyb561d2 Cyfip2 Cyria D5Ertd579e Dcn Dgat2 Dgkh Dhtkd1 Dimt1 Dkk3 Dmwd Dna2 Dnmt3b Dock3 Dpy19l3 Dpy19l4 Dtwd2 Dydc1
Eci1 Efhc2 Efl1 Ehd3 Eif3m Elavl1 Elmo1 Elp3 Enox2 Entpd5 Epha3 Eps8l3 Ercc3 Evx1 Extl3 Fam131a Fam162a Fam76a Fam76b Fdx2 Fev Fgf7 Fibp Flad1 Flii
Fstl4 Ftsj3 Fyttd1 Gabrp Gadd45a Galnt9 Gfra4 Ghrl Gja4 Gli2 Gnl3l Gpatch2l Gpatch4 Gpbp1l1 Gpr149 Grhl3 Grin3a Grm8 Gtpbp10 Haus3 Haus8 Herc1 Hilpda Hps3 Hps5
Hs3st5 Hspbap1 Idh1 Il17rb Il1r2 Il1rap Il2rb Ino80 Ints13 Ints3 Itgb1 Jam3 Kat8 Kbtbd3 Kcnk18 Kcnmb2 Kctd5 Kdm3a Kif11 Kif3b Klhl12 Klhl6 Lca5l Lclat1 Lcorl
Ldlrad4 Leprotl1 Letm2 Lig4 Lmo4 Lonrf2 Lpar1 Lrp11 Lrp2bp Lrrc49 Lrrc8e Lrrtm2 Lysmd2 Madd Man1a Man2a1 Map2k2 Mapkbp1 Mau2 Mavs Mbd4 Mdc1 Meaf6 Med23 Med29
Med9 Mei1 Meikin Mettl15 Mgat4d Mgrn1 Mib1 Mkrn1 Atr Mmut Mospd2 Mpped2 Mrpl1 Mrpl39 Mrpl50 Mrps35 Mterf4 Mtor Mvp Myo9b Myot Nat10 Naxd Nbea Nck1
Ndrg4 Nemp2 Nfkbiz Nipsnap1 Nktr Nkx3-1 Nob1 Npat Sf1 Ntn4 Nub1 Nufip1 Nup155 Nup43 Oca2 Ogt Oxr1 Pah Paqr3 Pate3 Pax3 Pbx2 Pcf11 Pcsk5 Pde4b
Pdia3 Pdxdc1 Pemt Pex5 Pfas Pgbd5 Pggt1b Pgrmc1 Pgrmc2 Phc1 Pi4k2a Pigq Pik3c3 Pik3ip1 Pik3r4 Pip5k1c Plpp3 Pms1 Polr3f Polr3g Ppid Ppp1r12b Ppp1r12c Ppp2r1b Ppt1
Prelid1 Prex1 Prkaa2 Prkacb Prkcsh Prpf18 Prr14 Prr18 Psmd6 Ptges3l Ptprf Ptprj Pum1 Rabgef1 Rad51ap2 Rai14 Ranbp10 Rasef Rbms2 Rcan1 Rcc2 Rftn1 Rgs12 Rnasek RNASET2
Rnf167 Rnf182 Rp1 Rpl24 Rpp30 Rprd2 Rps20 Rps25 Rps9 Rufy1 S1pr3 Sac3d1 Sack1d Sap30bp Sbk1 Scyl1 Sdad1 Sec16b Sel1l Septin6 Shisal1 Slc25a39 Slc29a3 Slc30a1 Slc35f2
Slc4a5 Slc67a2 Slc6a4 Slc7a11 Smim12 Smyd4 Snrnp25 Snrpa Snx17 Snx19 Sort1 Sox15 Spaca5 Spink2 Sptan1 Sra1 Srprb Stoml2 Sys1 Syt2 Syt7 Syvn1 Tbc1d2b Tceanc Tcp1
Tektl1 Tet1 Tgfbr1 Timm10 Timm17b Tm2d2 Tmed3 Tmem126a Tmem131l Tmem147 Tmem164 Tmem181a Tmem39b Tmem50b Tmem63b Tmem9 Tmem97 Tmigd1 Tnip3 Tom1l2 Top3a Tpd52l1 Traf3 Traf7 Trappc8
Tril Trim31 Trim71 Trir Trpm7 Trrap Tspan3 Ttc7b Ttll10 Tvp23b Twf2 Ubac1 Ube2f Ubr4 Ubtf Uevld Unc5a Uqcc6 Uqcrfs1 Urod Usp22 Utp25 Utrn Vcp Vps53
Wdfy2 Wls Xrcc1 Ypel1 Zbtb6 Zdbf2 Zfp24 Zfp46 Zfp710 Zfp740 ZNF248 ZNF292 Zw10

Gene list: GSE183271 4 V 0 NICOTINAMIDE MOUSE
Study: GSE183271
